# RGS16

Organism: Homo sapiens
Source: Harmonizome dataset CM4AI KOLF21J CRISPRi Gene Perturbation Atlas
Set type: gene perturbation
Association: gene-gene perturbation associations by differential expression of gene A following perturbation of gene B
Measurement: gene expression by RNA-seq

regulator of G-protein signaling 16. The protein encoded by this gene belongs to the 'regulator of G protein signaling' family. It inhibits signal transduction by increasing the GTPase activity of G protein alpha subunits. It also may play a role in regulating the kinetics of signaling in the phototransduction cascade. [provided by RefSeq, Jul 2008] (NCBI Entrez Gene Database, 6004)

Increased expression (258):
TUBA3E, SLC5A1, FGD2, ZSCAN5B, ENTHD1, BTK, TRIM15, CD160, UGT1A7, GLUD2, PCDHB6, PCDHB7, SLC5A7, LURAP1L, IFIT2, NKX2-6, LIPJ, ATP13A4, ELAVL4, TBX20, ACR, MS4A6E, GJA3, XPNPEP2, SIX3,
HES3, PNMA5, PCDHGB3, CELA1, CLEC5A, MAGED4, RIMBP3C, SPINK13, MMP20, CYP26A1, TAS2R13, MPL, PRDM13, MRC1, WDR64, OTUD6A, SH2D7, GSTM5, PERM1, AADACL3, PAX8, OLIG2, XCL1, RSPO3, SSTR5,
ADAD2, OR52E8, OR4D9, TUBA3D, LOC124901872, DDC, ALX4, MYH7, MGAT4D, STX11, FMO1, OR6F1, RSPH4A, PAPOLB, TTR, CFC1, SPATS1, IRAG2, EPCIP, DEFB109B, H2BK1, CFAP97D2, RHEX, SMIM43, STPG3,
UBE2L5, MEIOSIN, TCIM, STYXL2, ZNF705D, GATA3, GDF6, IL4, ZNF575, DMBX1, SCRT2, MSX2, ANXA13, LIX1, COL6A3, SCN10A, GAPDHS, TNFRSF19, TLR1, TFEC, GPR85, DDTL, SAMD11, IL1R2, LRRC3C,
C7orf57, TACR2, NR0B1, CCR8, CCR4, MYOC, MAGEB3, OIT3, LST1, AQP8, CAMK2B, BPIFB4, SLC32A1, ADAM2, HKDC1, SPATA4, NPHS2, CDH10, CLEC4D, BTNL2, DQX1, RGN, IER5L, SLFN12L, PDCD1,
ONECUT3, PLA2G4D, GBA3, FBXO39, HAMP, LCT, HUS1B, CYS1, RAB40AL, ERVV-1, ESPNL, LAMB4, WNT10A, SKA3, MEPE, CXorf58, FKBP14, GOLGA8H, OR52N1, OR13G1, PSG3, PLA1A, PCDHA13, SPATA9, HK3,
PTPN22, CRYBA1, CHST6, RPGRIP1, GPR68, CTSE, NLRP14, APOL1, TRAF3IP3, TMEM86B, TNFSF4, CHRNA10, LRRC38, ARGFX, SDSL, SLX1B, TGM6, AHSG, RAB7B, TDRD9, IFNE, NLRP3, PASD1, FOXG1, FAM81B,
HPGDS, OR56B1, EPHB3, NRXN3, KIF13B, GDA, ZNF804B, ADRA2A, GPX7, SNRNP40, BORA, CISH, BAG4, ARMCX4, H3C1, LYSMD1, KCNK10, RPF2, ARPIN, TRUB1, MAP2, GPR18, RRAS2, CENPM, ROCK2,
SMIM26, KLHL1, NPSR1, S100Z, ZNF534, SLC6A18, ZFP57, RASSF3, CCP110, COL16A1, SEMA3C, CPSF2, CUBN, KIFC1, GPX2, IRF9, MZB1, IRF2-DT, ALDH1A1, GGACT, KLK4, DNAAF19, AP5S1, TTC7B, PRC1,
FRMD5, RPUSD2, MICU1, NFKBIL1, TTC39C, TBCCD1, HYOU1, RPL4, STK16, PLPP5, NELFE, ESR2, ZDHHC23, TRO, CETN3, F2RL1, CSNK2B, PKD2L2, METTL16, KLHL24, PDLIM5, ELOVL4, FARP1, ATL2, TRIM3,
PAFAH1B2, DOCK2, TGFBR1, BTAF1, GLDN, CD24, ERCC1, AKAP8

Decreased expression (129):
PLP2, CLEC2L, PTPRR, BTLA, ZNF365, MYBPHL, CHRNB2, LRRC8C-DT, LMOD2, AGBL4, NAT16, CYP2C19, CRYBB3, TBX22, NPIPB9, C11orf91, NOG, MC1R, TNMD, TXLNB, SFXN3, TEX46, LRRIQ4, CHCT1, FAM216B,
TNS1-AS1, INSM1, CYP2A13, MYOCOS, ATOH8, KASH5, SH2D2A, GOLGA6L10, TSSC4, METTL9, WDR31, ETV1, AFAP1L1, CYP4X1, DOCK1, DCBLD1, PRSS8, RTF2, ADCY3, ODAD2, ANAPC1, POU5F1B, SYCP3, RUMY3, NOS1,
ARMC6, ATM, NHERF2, IRS4, SORCS2, ADAMTS14, NCOA2, TSPYL4, SOX10, FUBP1, TTYH2, LRRC55, UFSP1, ATAD3A, TSR3, CCDC39, STRN, PGK1, SAC3D1, C4orf51, HYPK, PCDH17, ETV7, PCDH19, CRYAB,
UBE2G2, EFTUD2, ZNF394, SREK1, CIB2, NOS3, UVRAG, ADAM23, ZSCAN2, F3, RUMY1, EIF5AL1, NUDT15, ADH4, H2BC7, BRIX1, PAN2, ZNF641, ART3, OTUD7B, MORC4, BLTP1, ZNF718, TCF7L2, ZNF704,
SRSF8, JSRP1, UPP2, USP16, SP140L, DCAF12L1, ADGRF3, HESX1, HAVCR2, MTERF1, SLC19A1, KLF11, RAC2, MTFR1L, GSTO1, HDLBP, C20orf203, USP46, CCT7, PTGR2, DNAJB5, GLB1, ACVR1C, ELOVL6, MYBL2,
RAB11FIP2, XPOT, TGFBR3, GALNTL6
